Gene list: CRCGN009_HEPG2_24H:J20
Species: Homo sapiens
Database: Harmonizome dataset Carcinogenome Chemical Perturbation Carcinogenicity Signatures
Description: disodium 2-({4-[ethyl(3-sulfonatobenzyl)amino]phenyl}{4-[ethyl(3-sulfonatobenzyl)iminio]-2,5-cyclohexadien-1-ylidene}methyl)benzenesulfonate 10.34 um perturbation at 24 h in HEPG2 (Carcinogenome)
Set type: small molecule perturbation
Association: gene-small molecule perturbation associations by differential expression of gene following small molecule perturbation
Measurement: gene expression by L1000 assay

Increased expression (30):
- MAP7 (microtubule associated protein 7)
- ABCC5 (ATP binding cassette subfamily C member 5)
- RPP38 (ribonuclease P/MRP subunit p38)
- DYNLT3 (dynein light chain Tctex-type 3)
- CCNA1 (cyclin A1)
- ADGRE5 (adhesion G protein-coupled receptor E5)
- ATP11B (ATPase phospholipid transporting 11B (putative))
- PPARG (peroxisome proliferator activated receptor gamma)
- STAP2 (signal transducing adaptor family member 2)
- INPP4B (inositol polyphosphate-4-phosphatase type II B)
- UBQLN2 (ubiquilin 2)
- MAPKAPK5 (MAPK activated protein kinase 5)
- CASP2 (caspase 2)
- CEBPD (CCAAT enhancer binding protein delta)
- NR1H2 (nuclear receptor subfamily 1 group H member 2)
- TEX10 (testis expressed 10)
- NUDT9 (nudix hydrolase 9)
- CNPY3 (canopy FGF signaling regulator 3)
- HLA-DRA (major histocompatibility complex, class II, DR alpha)
- LCN2 (lipocalin 2)
- HEBP1 (heme binding protein 1)
- KIFBP (kinesin family binding protein)
- ADRB2 (adrenoceptor beta 2)
- H2BC12 (H2B clustered histone 12)
- PTK2 (protein tyrosine kinase 2)
- POLE2 (DNA polymerase epsilon 2, accessory subunit)
- NANS (N-acetylneuraminate synthase)
- NDUFB6 (NADH:ubiquinone oxidoreductase subunit B6)
- FSD1 (fibronectin type III and SPRY domain containing 1)
- TESK1 (testis associated actin remodelling kinase 1)

Decreased expression (25):
LDHD, CDKN1B, IARS2, FASTKD5, TARBP1, CHMP4B, FHL2, FBXL12, HEATR1, ZNF586, CDC20, VDAC1, PCNA, TOR1A, SNX11, CARMIL1, MYL9, HERPUD1, PDHX, DNTTIP2, RGS2, LOC124907782, TOMM70, RBM15B, STAT5A
